Organism: Homo sapiens
Source: Enrichr library LINCS L1000 Chem Pert
Set type: genes differentially expressed after treatment with a drug or compound
Resource: https://clue.io/

Up-regulated or higher (48):
- AFF1 (ALF transcription elongation factor 1)
- AMACR (alpha-methylacyl-CoA racemase)
- ANKRA2 (ankyrin repeat family A member 2)
- AP2S1 (adaptor related protein complex 2 subunit sigma 1)
- AP3S2 (adaptor related protein complex 3 subunit sigma 2)
- BABAM2 (BRISC and BRCA1 A complex member 2)
- BTF3P11 (basic transcription factor 3 pseudogene 11)
- C1orf56 (chromosome 1 open reading frame 56)
- C2CD5 (C2 calcium dependent domain containing 5)
- C5 (complement C5)
- CACYBP (calcyclin binding protein)
- CDH3 (cadherin 3)
- COPZ2 (coat protein complex I subunit zeta 2)
- CYP3A43 (cytochrome P450 family 3 subfamily A member 43)
- DHX9 (DExH-box helicase 9)
- ENSA (endosulfine alpha)
- EP400 (E1A binding protein p400)
- FOXG1 (forkhead box G1)
- FRS3 (fibroblast growth factor receptor substrate 3)
- FSCN1 (fascin actin-bundling protein 1)
- GBE1 (1,4-alpha-glucan branching enzyme 1)
- GDI2 (GDP dissociation inhibitor 2)
- HEMK1 (HemK methyltransferase 1, mitochondrial release factors N(5)-glutamine)
- HESX1 (HESX homeobox 1)
- HNRNPL (heterogeneous nuclear ribonucleoprotein L)
- INTS9 (integrator complex subunit 9)
- LMO4 (LIM domain only 4)
- LSM14A (LSM14A mRNA processing body assembly factor)
- MARS1 (methionyl-tRNA synthetase 1)
- NAXD (NAD(P)HX dehydratase)
- NCK2 (NCK adaptor protein 2)
- NPBWR2 (neuropeptides B and W receptor 2)
- NR2F6 (nuclear receptor subfamily 2 group F member 6)
- NRSN2 (neurensin 2)
- NRTN (neurturin)
- OR10J1 (olfactory receptor family 10 subfamily J member 1)
- PLXNA1 (plexin A1)
- PNLIPRP2 (pancreatic lipase related protein 2 (gene/pseudogene))
- PPP2R5D (protein phosphatase 2 regulatory subunit B'delta)
- PRKAG2 (protein kinase AMP-activated non-catalytic subunit gamma 2)
- RFC5 (replication factor C subunit 5)
- RFX1 (regulatory factor X1)
- SIKE1 (suppressor of IKBKE 1)
- SLC38A6 (solute carrier family 38 member 6)
- ST3GAL6 (ST3 beta-galactoside alpha-2,3-sialyltransferase 6)
- ST8SIA2 (ST8 alpha-N-acetyl-neuraminide alpha-2,8-sialyltransferase 2)
- TANC2 (tetratricopeptide repeat, ankyrin repeat and coiled-coil containing 2)
- ZDHHC11 (zDHHC palmitoyltransferase 11)

Down-regulated or lower (28):
ADCY2 ADH7 ATRX CASKIN2 CCNC CDT1 CHML CLDN18 CMAS CTRB2 DKK3 DMAC2 DNASE1L1 GP9 HCN2 HTATSF1 HTR3A INHBE NR3C1 NUDT21 PGRMC1 PLEKHH3 PRKAR1B SLC25A46 SNTB2
SOX4 STAMBP ZNF862

Gene set: CPC009 A549 6H-rifapentine-10.0
